Organism: Homo sapiens
Source: Harmonizome dataset LINCS L1000 CMAP CRISPR Knockout Consensus Signatures
Set type: gene perturbation
Association: gene-gene associations by differential expression of gene A following perturbation of gene B
Measurement: gene expression by L1000 assay

Increased expression (249):
HERPUD1, MAP7, CHAC1, CXCL9, SLC38A1, ASNS, SERPING1, CADM1, CLU, COL15A1, TPBG, DNAJA3, MET, GNG11, CXCL13, TGFBI, CXCL10, ID1, ANXA1, HSPB8, CPE, ATF3, TFPI2, SERPINA1, KRT18,
MXRA7, SAT1, ITGA6, SLC38A2, PCSK1, HSPB1, ADIRF, IDO1, LIMCH1, BTBD3, NBPF10, MKNK2, RGCC, SCARB2, C1S, WARS1, HSPA5, TBX3, KRT19, NIBAN1, RHOBTB3, VLDLR, ALDH1A1, C1orf56, GNAS,
SERPINF1, SEL1L3, SGK1, CFB, IFI27, FGFR1, CHN1, DLK1, PTHLH, NR4A1, HNRNPA1, C3, SPRED2, IGF2BP3, RND3, FZD6, MNAT1, TRAM1, DDIT3, SDC2, CANX, SLC35G2, MAGEA3, TENT5A, PNN,
TPD52L1, STAT6, MECOM, BEX3, HEY1, HSP90B1, SLC27A6, CCL14, ZBED2, OPHN1, RARRES2, SNX7, PCSK6, PDIA5, TNFSF10, CACNA1A, SLC7A11, KCNJ2, CCNA2, P2RX5, SRSF1, PSAT1, DNAJB9, SCD, EDIL3,
EPB41L4B, RFTN1, SLCO3A1, CD40, FNDC3B, SCGB2A1, SNX13, CXCL11, TCIM, KRT7, ITIH5, MID1IP1, FOXF1, ELL2, SCGN, CCL19, COL4A5, ANXA3, PCDH9, DUSP1, CPA3, NR4A2, CD55, NEMP1, RRS1,
CCNG2, DLG1, SCD5, TTC17, CCN2, ANP32A, PPP2CB, TP63, DHRS2, INPP5A, TFRC, HLA-B, RPS4Y1, STXBP2, LYZ, ASS1, FNDC3A, BTG1, CHGB, KDM5D, APOA2, EDN3, TGIF1, HNRNPH3, HP,
HHEX, KCNK3, MEIS1, DOCK9, GUSBP3, RGS16, MAGEA12, GPC3, LUM, ZFAND5, CTDSP2, EIF2S3, DLX2, FSTL1, ADGRG2, HSPA6, OGT, HLA-C, MARCHF6, PDGFD, CYB5R2, ABCG1, PRDX2, IL6ST, RBMS1,
PTGDS, PPM1E, LSM5, MCL1, PDE3B, PSAP, SERPINA5, MMP10, LBH, MLLT10, CD83, SLC18A2, LXN, TARS1, DYNLL1, PHF10, PPP4R3A, PERP, MYLIP, YIPF3, PAX6, ANKS1A, FZD10, SERPIND1, INSR,
RNFT1, CGA, MTCL1, INHBE, ATF4, ARNT2, SOD2, EGR1, TNFAIP3, TMEM43, NRCAM, IL32, FRS2, CFH, A2M, SIK1, EIF4B, ATP9A, PLCB4, RNF146, PIK3IP1, NEAT1, RASA4, CAV1, MTUS1,
GPNMB, TTR, BEX4, KLF7, TIMP1, XPO7, IRS2, TIMP3, FXR1, SHC1, STC2, NEBL, ABLIM1, TLE5, RSRC2, GRIA2, GSN, PPP1R3C, HLA-F, POGK, SPG11, ITM2A, GALNT7, MSX1

Decreased expression (249):
WDR7 BMP4 CYP1B1 S100A8 PITX3 CRABP2 ENC1 HOPX ADO CLTB S100A7 DIPK1A THBS1 AOC1 TYRP1 DEGS1 AK4 GALNT1 SRPX DPEP1 PLIN2 DPYSL2 STEAP1 TFF1 AREG
EFNB2 F2R CRYM MAGED1 ICAM2 LGALS13 GET1 DCXR PHACTR1 NUSAP1 KLF10 MME PI3 ADORA2B PCSK1N SERPINB5 NAMPT ATP6V0D1 PDZK1IP1 SFRP1 MAFB FCGR2B ENO2 RNF167 IL1RN
IGLL1 RGS4 LSM1 BCL2A1 MDK MUC5AC KLK6 PLN CXCL3 ACAA2 IPO13 XIC S100A9 AP2S1 BPHL PCOLCE2 SRC LCN2 EFEMP1 SLC5A6 UQCRC1 ETNK1 SAR1B AMH DNTT
FBP1 NRGN TTC39A LORICRIN EREG ACSF2 NMU RTN3 MRTFB FOSL2 TXNL1 DSG1 CTSD PIK3C2B SLURP1 MLF1 SLC25A11 PNMA2 MFAP5 ITGAM APMAP TSPO LAT2 F12 E2F2
DSC1 SLC46A3 GPR137B SMC1A CENPU PLK1 CD300A SPINK1 PUF60 SUGCT TSNAX PYCARD TMC5 SMAGP GALNT10 AKR1B10 OSBPL8 TECR ANXA6 LAPTM5 LY6D TMEM38B JPT1 H2AC25 TFF2
INAVA BCL7B RAP2A LSM2 PRKCB ENG LAMP5 IDH2 LY86 ELK3 SNCA GLO1 HAS2 TARP PBLD TIMP4 KRT14 CCR1 EFNB3 KRT1 RTN1 COMMD9 TRAPPC3 VPREB1 UMOD
WASHC4 TIMM8B XPNPEP2 CHST15 ADA PHF20 HMMR MCUR1 CENPF TM4SF20 HPGD ARMCX1 CCND2 PHLDA2 EMP1 KLK5 DCTN3 H2AX SPINK5 ARHGAP26 SEC24A EPHB4 COLEC12 SPINT2 CYB5A
NUDT11 AGPAT1 MCTP1 TUBB2A PPBP IFITM2 VPS4B IARS2 CSPG5 PMVK PSMB6 LAGE3 KRT2 ARHGEF9 NOTCH3 TYMS NOD2 CDC42 FLNA BARD1 PLP1 TM4SF4 CYRIA LZTS3 TRIB2
PDLIM5 MAP2K2 STUB1 LYVE1 CYP27B1 TNFSF13B EGR3 RRM2 PPIF TMEM14A GAS1 ADH1B RAB33A ERI2 TIGAR TST VAPA ACTN1 RNF128 AQP9 PPM1G NQO1 NAT1 CLIP2 HOXC6
KLK10 NEK2 CDSN STAT4 SFN ADAMTS5 COX7A1 CCDC47 POLR2L CCDC81 CSTB MOK GEM GLDC RORA NOTCH1 OPN3 NPAT GIPC1 LGALS4 MAPT ROR1 ABCB9 PRODH

Gene set: HOXA3
homeobox A3. In vertebrates, the genes encoding the class of transcription factors called homeobox genes are found in clusters named A, B, C, and D on four separate chromosomes. Expression of these proteins is spatially and temporally regulated during embryonic development. This gene is part of the A cluster on chromosome 7 and encodes a DNA-binding transcription factor which may regulate gene expression, morphogenesis, and differentiation. Three transcript variants encoding two different isoforms have been found for this gene. [provided by RefSeq, Jul 2008] (NCBI Entrez Gene Database, 3200)
Link: https://ncbi.nlm.nih.gov/gene/3200
